Gene set: Ro-3306
Species: Homo sapiens
Database: Enrichr library LINCS L1000 Chem Pert Consensus Sigs
Set type: genes differentially expressed after treatment with a drug or compound
Resource: https://maayanlab.cloud/sigcom-lincs/#/Download

Up-regulated or higher (237):
ABHD4, ACD, ACKR3, ADA, ADM, AHNAK2, AKAP1, AKR1B10, AKR1C1, AKR1C2, AKR1C3, APLP2, AQP1, ARHGEF2, ARHGEF5, ASNS, ASPN, ASS1, ATF3, ATF4, BCL2L1, BMP2, BSG, CALCOCO2, CAMKK2,
CASP10, CAV1, CBS, CCNG2, CD44, CD99, CDC20, CDK5RAP3, CEBPB, CEBPG, CES2, CHAC1, CHN1, CLU, CNDP2, COXFA4L2, CRIP1, CRIP2, CRYAB, CRYL1, CST3, CXCL14, CXCL5, CYP26A1, DAPK1,
DCK, DDIT3, DDIT4, DEPP1, DHRS7, DHX40, DMTN, DNMT3B, DNTT, DSG3, DUSP3, E2F2, EFNB2, EIF1, EIF2S2, EIF4EBP1, ENPEP, ERGIC3, ESR1, EZH2, FABP4, FBLN2, FBN2, FCGRT, FGFR1,
FHL1, FLOT1, FTH1, FZD5, GCH1, GOLPH3L, GPX3, GPX7, GRB10, GRIA2, GSAP, GSTP1, GTPBP2, GUSB, HACL2, HELLS, HERC5, HILPDA, HMGB1, HMOX1, HOMER3, HOOK2, HOXC6, ICAM2, IFI6,
IFITM1, IFRD2, IL15, IL32, IL6R, IMPA2, INHBE, IRF7, KLF11, KRT14, LBH, LMBRD1, LOX, MACF1, MAFB, MAOA, MDK, MFAP5, MFHAS1, MME, MSRB2, MT1E, MT1F, MT1G, MT1H,
MT1HL1, MT1M, MT1X, MTA1, MTCL1, MTHFD2, MXI1, NEK3, NFE2L1, NNMT, NOP53, NOTCH3, NPIPA1, NQO2, NUCB1, NUP85, NUPR1, NUSAP1, OAS1, OAS2, OAS3, PAN2, PAX6, PCGF2, PCK2,
PDGFRL, PDLIM1, PDZK1, PHF11, PHGDH, PIM1, PKIG, PLD3, PLPBP, PLVAP, PMAIP1, POMZP3, PPDPF, PPP1R13L, PPP2R2A, PRDX4, PROCR, PSAT1, PSMB8, PTN, PYCR1, RABAC1, RAD23A, RAPGEF2, RCAN1,
RELB, RGS5, RNASEH2A, RPS4Y1, RSAD2, RTN2, RTN3, SCG5, SCGB2A2, SELENOP, SELENOW, SERPINA1, SERPINB6, SHMT2, SLC16A1, SLC1A1, SLC29A1, SLC2A4RG, SLC2A5, SLC38A1, SLC39A14, SLC39A6, SLC3A2, SLC6A8, SLC7A1,
SLC7A11, SLC7A8, SOD2, SORBS3, SPAG4, SPARCL1, SRC, STC2, TAP1, TBC1D1, TCEA1, TECR, TENM1, TMBIM1, TMEM140, TMEM176A, TMEM176B, TNFAIP6, TNFAIP8, TNFRSF10B, TNKS, TNNT1, TRIB3, TSC22D3, TSKU,
TUBB2B, TXNIP, TYMS, UPP1, VDAC1, VEGFA, VWA5A, VWF, XPO7, ZCCHC10, ZNF423, ZSCAN18

Down-regulated or lower (249):
SNAPC3 PEG3 OTULINL KCNN4 TARP COL6A3 TACSTD2 GYG1 ITGA6 PNMA1 SLC14A1 MOK SMARCA2 TESC NR2F1 CCN1 MNDA CIRBP CTSC SHROOM2 RGS2 ST6GALNAC5 ASCL1 LAMB1 SOAT1
EML4 CYP1B1 CEACAM7 DKK1 RELN RARRES1 TCF21 ORM1 RRS1 CTSH DPP8 MYB PDE9A DLD GLCE C7 SGK1 CADM1 PUM3 SUCLG2 SRGN HP STOML2 PEG10 DHCR24
TSPAN8 TIPARP PAPSS2 PCCB TLR4 STK17A PLAA ABCA8 MSMB IER3 RNASE3 LCN2 SUSD4 MPC1 MAMLD1 SQLE SGPP1 RGS1 SOBP ATP5PB SMARCD3 GREB1 NPTX2 IL1R1 UCHL5
PDGFRA TGFBR2 KCTD12 CHD7 ENC1 TGM2 PPIF SC5D CXCL1 LPXN COTL1 WFDC1 TNIK CRISP3 MS4A3 PHLDA1 SOX9 ARHGEF3 SPTSSA NCALD DAAM1 GALNT3 DPYSL3 CSTA NR2F2
NR4A2 RMDN1 NOLC1 DCBLD2 STAR TRIB2 MUC16 MAP3K5 LGR4 ENAH MYLIP ARHGDIB PHLDA2 BAMBI CCN2 CD22 PTGDS S100P CYP4B1 S100A9 LYZ GNG11 IL6ST PRKAR2B SCGB2A1
SLC23A2 BICC1 CXCL13 CDH11 FAM3C ALDOC SPON1 FRMD4A CLEC2B CST7 MCL1 ACSL3 CLTA HSPA5 LAPTM4B TSPYL5 FHOD3 MAF CLNS1A ASPH PLEK HMGCS1 C3 MARCKS PSMD12
DLK1 CX3CR1 CPB1 ERMP1 CYCS SNAI2 MEIS2 PTCH1 TFAP2C AHR MPZL2 AQP3 TPPP3 DCT LIMCH1 TARBP1 SERINC5 UQCRC2 ELF3 EHF TCTA CRELD2 HES1 IGFBP2 DEFA4
MOB4 MSMO1 NCAM1 FDFT1 CYP51A1 CCL5 TM4SF1 SORL1 TFRC APOH AK1 DNAJA1 RUNX3 OLFM4 JMJD6 TRIM24 DHRS2 CAMP PDZRN3 IDH3A CYP17A1 SLC26A2 CHPT1 BASP1 IKBKE
CRK RBM3 KIF5C NR4A1 THBS1 TNFAIP3 CSGALNACT1 YAP1 SCGB1A1 CXCL8 SLC25A46 PLAT IGFBP3 TOX3 EGR3 PLK2 EIF5B EPCAM WWTR1 ESRP1 EPB41L4B IDI1 LIF RHOBTB3 S100A8
ST3GAL4 DLAT FDX1 NRP1 COX5A PRKCA CLPX SERPINA5 NAV3 KLK6 CIAPIN1 CTSW GPRC5A NOTCH2 ALDH1A3 CNN3 PCP4 GATA6 KLHDC8A TFPI2 SERPINE2 SDHD SATB2 CTNNAL1
